ZNF765
Homo sapiens, CM4AI KOLF21J CRISPRi Gene Perturbation Atlas, Harmonizome

Up-regulated genes (227):
HMGB1, MGAM2, C16orf78, TMEM147, NTRK1, SELPLG, STX11, CELF2, KLHL9, UQCC5, CACNB1, OR8A1, NUTM2D, GCSAM, CFAP97D2, TSSK4, MESP1, CD3D, TMEM101, ANKRD62, IMPG1, MUC5B, TIMP2, CMTM2, MRC1,
MUSK, CRYBB2, KRT86, FGFBP1, SLC28A2, GFAP, PPP1R3A, MKKS, SPDYE3, FOSB, PROP1, PTPRC, IGFL3, RNF183, GNLY, HARBI1, UTS2B, C11orf16, ZBTB46, CLEC4D, ATP6V1D, WDR24, SMIM45, RNF224, MTNR1B,
NACA2, CES5A, PLCH2, HAMP, APOL3, GUCY1A1, CXorf58, SNX14, ELMOD1, ZBED6, ENTPD8, OTUD6A, CHRD, SLC6A20, IL23R, OTOP1, POF1B, ISCA1, ANKRD2, XCR1, CDX2, SIX6, USP31, TSPAN19, HLA-DQA1,
CDCP2, GALNT9, SLC10A5, FAM180A, TMA7, TEX12, SEMA4D, CHRFAM7A, LCT, APOH, ZMYND15, HBZ, KCNH4, FLNA, PRDM6, CEACAM5, RASGRP1, UNC13C, OOSP3, OCM2, TMEM134, AFP, DNAJC14, CSNK2A3, TFF3,
LRRC55, NOX1, GJB5, ZC3H11B, SBSN, RSPH1, GREM1, ZP2, CPO, KCNK4, HPR, LEUTX, ELOC, SLC22A25, DCT, MSX1, SRMS, GALR3, ITIH2, FHL5, FBXO39, PDZD11, DNAAF6, HRH4, EGLN2,
POU4F1, SSTR1, SESTD1, ABCA10, PCDHAC2, MYL5, GPCPD1, OR56B2, PCDHB1, COMMD6, CHRNB3, OR7A10, POTEF, CHRNA6, FBXO47, UNC93A, RNF113B, MRPS27, FOXN4, GBP3, HBE1, GBP4, AMH, KLK15, OLIG1,
RPS27L, SOCS2, PAX4, SPINK14, PLA2G2D, RSAD2, C8B, OR51I2, CCNYL1, CLEC18B, IZUMO4, SPMIP11, FCMR, CPN2, SAMD11, OR2B2, VWA7, ANKRD36C, OR52I2, PSD2, LILRA6, CDC123, GTPBP10, NPIPB8, LTB,
MCOLN1, FTSJ1, MUC7, PRRX1, FITM1, KISS1, ANGPTL6, SMPX, SPATA31G1, LHX1, ATP13A5, SULT2A1, DCST1, IL37, C5orf52, QARS1, UGT2B4, LDLRAD2, CDC20B, LFNG, DYNAP, CATIP, GDNF, SLC10A6, TCN1,
HGD, FAM222A, ECE2, APOA5, NFATC3, NOP10, GCKR, TUBB8, ASAH2, TMA16, NUTM2F, IL31RA, CDKN2A, LOC124906010, SH3TC2, SP5, WNT2, SYNC, ANKRD33, TSHZ1, ARVCF, OR52H1, SSTR5, OOSP1, RHEX,
FOXR1, PDF
